Gene list: Gemfibrozil
Species: Homo sapiens
Database: Enrichr library LINCS L1000 Chem Pert Consensus Sigs
Set type: genes differentially expressed after treatment with a drug or compound
Resource: https://maayanlab.cloud/sigcom-lincs/#/Download

Up-regulated or higher (249):
AASDHPPT, ACP5, ACTA2, ADA2, ADM, ALG5, ANPEP, ANXA1, AP1S1, APOBEC3B, ARHGDIB, ASF1A, ASPN, BAD, BANF1, BGN, BIRC5, C1QBP, CA2, CASP8, CBR3, CCNA2, CCNB1, CCR5, CD36,
CD48, CD52, CD53, CD69, CD74, CD9, CDC42, CDCA3, CDCA4, CDH13, CDH2, CDK1, CHMP6, CHST1, CIAO3, CKS2, CLEC7A, CNIH1, CNIH4, COL10A1, COMMD8, COPS5, COTL1, CPB1, CRABP1,
CRLF3, CRYZ, CSTA, CTSC, CTSZ, CXADR, CXCL14, CYBA, CYCS, DAZAP2, DCK, DCTPP1, DHRS3, DLGAP5, DNAAF2, DNAJA2, DPYD, DSCC1, EAPP, EBAG9, EEF1A2, EFHD2, ENC1, ESM1, ESR1,
EVI2A, EXOSC5, FABP5, FHL1, FPR3, FXYD5, GABRP, GALNT6, GAPDH, GEMIN2, GGH, GIMAP6, GINS1, GLIPR1, GMFG, GOLT1B, GPSM3, GSTO1, GTPBP8, GUCY1A1, HAPLN1, HCLS1, HEY1, HLA-DQB1, HMMR,
HOPX, HOXB2, HPRT1, IARS2, ICAM3, ID1, ID3, IDH3A, IFRD2, IGFBP2, IGFBP3, ISCA1, ITGA4, ITGAE, KCTD12, KRT13, KRT18, KRT19, KRT7, KRT8, LAPTM5, LDB2, LMCD1, LMNB1, LMO2,
LPAR6, LRIF1, LSM5, LTF, LY96, LYPLA1, LYZ, MAD2L1, MAFB, MAP2K6, MDFIC, MFAP5, MMP9, MNAT1, MREG, MRPL15, MRPL20, MRPL22, MRPL39, MRPS12, MRPS2, MTERF3, MUC16, MYL12A, NAT1,
NDUFA7, NDUFAF4, NEK2, NETO2, NIP7, NME1, NNMT, NOP16, NQO1, NRGN, NSL1, NUSAP1, OIP5, PAFAH1B3, PBK, PCLAF, PDLIM3, PDP1, PEA15, PHLDA1, PITX1, PLAC8, PLAT, PLIN3, PLK1,
PLN, PLS3, PNO1, POLE2, POLE3, POLR2I, POSTN, PPP1R14B, PRPF4, PRRX1, PTTG1, RAB25, RAB5C, RAD23B, RAD51, RAD51AP1, RBM3, RBM34, RCN2, RGCC, RGS10, RGS4, RMI1, RNASE6, RNASEH2A,
RPA3, RPL26L1, RPP40, RRM2, RRS1, SAMSN1, SCAMP1, SCGB2A1, SDC2, SDC4, SELENOT, SELL, SGK1, SIVA1, SLC1A1, SLC39A8, SLC47A1, SNRPB, SNRPG, SORBS2, SPARC, SPTSSA, STEAP1, SUB1, SULF1,
TAGLN, TAGLN2, TEAD4, THBS1, THBS2, THY1, TIMM17A, TLR4, TMEM14B, TMEM158, TPBG, TPM2, TPM4, TPRKB, TRIM14, TRIP13, TSPAN13, TXNDC9, UCHL3, VASP, WFDC2, XRCC4, ZDHHC13, ZNF277

Down-regulated or lower (247):
ABCC4, ACADVL, ACO2, ACSL1, AFF1, AHCYL1, AKR1C1, AKR1C2, AKR1C3, ALDH2, ANK2, APOD, ARAP2, ARGLU1, ARHGEF10, ARHGEF7, ARID4B, ARL8B, ASS1, ASXL2, ATF3, ATP9A, AZU1, BAZ2B, BIK,
BIN1, BTG1, BTG2, CAPN3, CARMIL1, CASP10, CCDC93, CCL4, CCNL2, CDH17, CDK5RAP3, CDKN1A, CEACAM6, CFB, CFD, CHD7, CHGB, CHKA, COL14A1, COL4A5, CPE, CPEB1, CPSF1, CREB3L2, CRISPLD2,
CTSA, CXCL3, CYFIP2, DDIT3, DDIT4, DDX42, DGKD, DNAJA3, DNMBP, DOCK9, DSC1, DVL3, DYNC1H1, E2F2, EPHB2, EPS8, ERBB2, ESYT1, EXOC7, FAM50A, FKBP11, FOXJ3, FOXO3, FOXO4, GAREM1,
GDF15, GLG1, GLS, GNA11, GOLGA8A, GOLGA8H, GOLGB1, GPATCH8, GPM6B, GPX2, GSDMB, GSE1, HDAC6, HECTD4, HEPH, HERC1, HIP1R, HMBOX1, HMGCS1, HNRNPDL, HSPA12A, HSPA4L, HUWE1, IFI27, IGF2R,
INSM1, IRS2, ITGA7, ITGB1BP1, JAK1, KANK1, KANK2, KCTD7, KDM5A, KHDC4, KIF13B, KIF1B, KIF5B, KLHL21, KMT2A, LAMA3, LAMP1, LGR4, LPCAT1, LPP, LSS, LUC7L3, LYST, MAN2A1, MAP1A,
MBOAT7, MED13, MID1, MMS19, MPHOSPH8, MSRB2, MTCL1, MTMR3, MYO10, NBL1, NCAM1, NFATC3, NKG7, NKTR, NOTCH2NLA, NPC1, NPIPA1, NRCAM, OGA, OGT, OLFML2A, OPLAH, OSBPL10, PACSIN2, PAN2,
PDZD8, PEG10, PER3, PFKM, PHIP, PI4KA, PILRB, PLAGL1, PLEKHA5, PLTP, PLXNB2, PMEL, PNISR, PNKP, PPFIA1, PPL, PRG2, PRSS3, PTCH1, RAB29, RALBP1, RBCK1, RBM6, REG3A, RELB,
RERE, RHOBTB3, RNF128, RNF43, RPS6KA5, RRAGC, SC5D, SCPEP1, SCRIB, SCUBE2, SECISBP2L, SEMA3C, SEMA6A, SERPINB4, SERPINI1, SETBP1, SETD5, SF3B1, SFRP1, SIK3, SLC12A2, SLC7A1, SOBP, SON, SPAG9,
SPINK1, SPON2, SRRM2, STK39, SUCO, SULT1C2, TARP, TENT5A, TERF2IP, TGFBR3, THOC2, THSD7A, TMEM131, TNFSF10, TPP1, TPR, TPSAB1, TPSB2, TRIB3, TRIO, TSC22D2, TSPAN8, TTC3, TTC39A, TUFT1,
TUG1, TXNIP, TYR, TYRP1, UBR4, UPF3A, UPF3B, USP47, VAT1, VPS13B, WAC, WASF2, WNK1, WSB1, XCL1, XPNPEP1, ZBTB20, ZC3H11A, ZC3H12A, ZFC3H1, ZKSCAN1, ZNF586
